CPC009 HA1E 6H-BRD-K36354764-10.0
Homo sapiens, Enrichr library LINCS L1000 Chem Pert

Set type: genes differentially expressed after treatment with a drug or compound
Resource: https://clue.io/

Up-regulated or higher (74):
- ABCA4 (ATP binding cassette subfamily A member 4)
- ADCY2 (adenylate cyclase 2)
- ADH5 (alcohol dehydrogenase 5 (class III), chi polypeptide)
- AKAP13 (A-kinase anchoring protein 13)
- ALDH3A2 (aldehyde dehydrogenase 3 family member A2)
- ALDOB (aldolase, fructose-bisphosphate B)
- ANK1 (ankyrin 1)
- ANXA2P1 (annexin A2 pseudogene 1)
- ANXA2P2 (annexin A2 pseudogene 2)
- ARHGAP12 (Rho GTPase activating protein 12)
- ASRGL1 (asparaginase and isoaspartyl peptidase 1)
- BRD3OS (BRD3 opposite strand)
- BSPRY (B-box and SPRY domain containing)
- C2CD5 (C2 calcium dependent domain containing 5)
- C5 (complement C5)
- CBLL1 (Cbl proto-oncogene like 1)
- CCL25 (C-C motif chemokine ligand 25)
- CDHR1 (cadherin related family member 1)
- CEP76 (centrosomal protein 76)
- CHCHD7 (coiled-coil-helix-coiled-coil-helix domain containing 7)
- CLCNKB (chloride voltage-gated channel Kb)
- CPD (carboxypeptidase D)
- CTF1 (cardiotrophin 1)
- CYP2W1 (cytochrome P450 family 2 subfamily W member 1)
- DBI (diazepam binding inhibitor, acyl-CoA binding protein)
- DECR2 (2,4-dienoyl-CoA reductase 2)
- DICER1 (dicer 1, ribonuclease III)
- DMWD (DM1 locus, WD repeat containing)
- DVL1 (dishevelled segment polarity protein 1)
- EPHA3 (EPH receptor A3)
- EPOR (erythropoietin receptor)
- ERLIN1 (ER lipid raft associated 1)
- FBXO11 (F-box protein 11)
- FBXO9 (F-box protein 9)
- GAPDH (glyceraldehyde-3-phosphate dehydrogenase)
- GCLC (glutamate-cysteine ligase catalytic subunit)
- GPATCH1 (G-patch domain containing 1)
- GPD2 (glycerol-3-phosphate dehydrogenase 2)
- HACD3 (3-hydroxyacyl-CoA dehydratase 3)
- HSD17B11 (hydroxysteroid 17-beta dehydrogenase 11)
- HSP90B1 (heat shock protein 90 beta family member 1)
- HSPG2 (heparan sulfate proteoglycan 2)
- HSPH1 (heat shock protein family H (Hsp110) member 1)
- HTR3A (5-hydroxytryptamine receptor 3A)
- IGHM (immunoglobulin heavy constant mu)
- IL27RA (interleukin 27 receptor subunit alpha)
- IMPG1 (interphotoreceptor matrix proteoglycan 1)
- JUN (Jun proto-oncogene, AP-1 transcription factor subunit)
- KBTBD11 (kelch repeat and BTB domain containing 11)
- KIF5C (kinesin family member 5C)
- LMO4 (LIM domain only 4)
- MAN2B1 (mannosidase alpha class 2B member 1)
- MELK (maternal embryonic leucine zipper kinase)
- MNAT1 (MNAT1 component of CDK activating kinase)
- MPC2 (mitochondrial pyruvate carrier 2)
- NFATC3 (nuclear factor of activated T cells 3)
- NOC2L (NOC2 like nucleolar associated transcriptional repressor)
- NR0B1 (nuclear receptor subfamily 0 group B member 1)
- NR0B2 (nuclear receptor subfamily 0 group B member 2)
- NREP (neuronal regeneration related protein)
- PHGDH (phosphoglycerate dehydrogenase)
- PKP3 (plakophilin 3)
- PLCE1 (phospholipase C epsilon 1)
- PTK2B (protein tyrosine kinase 2 beta)
- RBM15B (RNA binding motif protein 15B)
- SIRT3 (sirtuin 3)
- SLC27A3 (solute carrier family 27 member 3)
- SNCA (synuclein alpha)
- SYNGR3 (synaptogyrin 3)
- TAF4 (TATA-box binding protein associated factor 4)
- UBE2C (ubiquitin conjugating enzyme E2 C)
- ZC3H7B (zinc finger CCCH-type containing 7B)
- ZKSCAN5 (zinc finger with KRAB and SCAN domains 5)
- ZNF586 (zinc finger protein 586)

Down-regulated or lower (38):
- ADAMTS7 (ADAM metallopeptidase with thrombospondin type 1 motif 7)
- ANO10 (anoctamin 10)
- ARID5B (AT-rich interaction domain 5B)
- ASPH (aspartate beta-hydroxylase)
- ATXN2L (ataxin 2 like)
- BABAM2 (BRISC and BRCA1 A complex member 2)
- BAD (BCL2 associated agonist of cell death)
- BECN1 (beclin 1)
- BMP15 (bone morphogenetic protein 15)
- CALML4 (calmodulin like 4)
- CALU (calumenin)
- CASP2 (caspase 2)
- CD40 (CD40 molecule)
- CEP85 (centrosomal protein 85)
- CLDN7 (claudin 7)
- DCAF8 (DDB1 and CUL4 associated factor 8)
- DDX3X (DEAD-box helicase 3 X-linked)
- DR1 (down-regulator of transcription 1)
- DSG2 (desmoglein 2)
- ESRRA (estrogen related receptor alpha)
- GNAS (GNAS complex locus)
- GP2 (glycoprotein 2)
- GUCY1B2 (guanylate cyclase 1 soluble subunit beta 2 (pseudogene))
- HBS1L (HBS1 like translational GTPase)
- HLA-DMA (major histocompatibility complex, class II, DM alpha)
- IL16 (interleukin 16)
- IPO9 (importin 9)
- KIF18B (kinesin family member 18B)
- MAPKAPK2 (MAPK activated protein kinase 2)
- METRN (meteorin, glial cell differentiation regulator)
- MYO1F (myosin IF)
- PRL (prolactin)
- PSMD9 (proteasome 26S subunit, non-ATPase 9)
- RECK (reversion inducing cysteine rich protein with kazal motifs)
- TP53BP1 (tumor protein p53 binding protein 1)
- ZNF821 (zinc finger protein 821)
- ZNF83 (zinc finger protein 83)
- ZNF862 (zinc finger protein 862)
